GSE169571 5 V 1 DEXAMETHASONE MOUSE
Mus musculus, Enrichr library RummaGEO DrugPerturbations 2025

Study: GSE169571
Set type: genes differentially expressed after treatment with a drug or compound
Resource: https://rummageo.com/

Up-regulated or higher (327):
Ace, Ache, Adam23, Adamts2, Adamtsl4, Adgrf3, ADH1C, Agbl1, Aimp2, Ak4, Akap6, Ampd1, Ampd3, Angptl2, Ank1, Ank2, Ano8, Apobr, Arap1, Arhgef6, Armh4, Asah2, Asb16, Asb18, Atl2,
Atp1b4, Atp8a1, Atrnl1, Bard1, Bcap29, Bcl7a, Best3, Bhlhe41, Btbd8, C1qtnf6, Cadm3, Camk2a, Camk2g, Capn6, Caprin2, Ccdc167, Ccdc88b, Ccdc9, CCL21, Ccnd1, Ccndbp1, Cd28, Cdc14a, Cdh13, Cdh19,
Cenpq, Cep162, Cers6, Cetn2, Chmp4c, Chodl, Clec16a, Cluh, Cmbl, Cmss1, Cnga3, Cog5, Col14a1, Col1a1, Col1a2, Col3a1, Col5a2, Col6a1, Col6a2, Col6a3, Col8a1, Coro7, Cpped1, Cyb5d1, CYP4F22,
D5Ertd579e, Dcakd, Deptor, Dio2, Dmpk, Dnajc27, Dnal1, Dnmt1, Dock8, Dpp6, Dpysl5, Drgx, Dtx3l, Dusp3, Dusp7, Dynlt3, E2f2, Efcab6, Ehbp1l1, Eml1, Entpd5, Erich1, Evc, Exoc3, Exoc4,
Fbln7, Fer1l6, Fgf5, Fgf6, Filip1l, Flt1, Fmo1, Fmo2, Fn1, Fndc1, Fnip1, Fxr1, Galnt16, Gas2l3, Gng7, Golga7b, Gpihbp1, Gramd1b, Grap2, Grb14, H3c1, H6pd, Hdhd2, Heg1, Herc6,
Hk2, HLA-DOB, Hmgn2, Homez, Hrc, Hyal1, Idh3a, Ift122, Igsf10, Il15, Insyn2b, Iqce, Irag2, Islr, Itga9, Itgb6, Itm2a, Jdp2, Kcnb1, Kcnc1, Kcnc4, Kcnh2, KIAA0930, KIAA1549L, Klhdc1,
Klhl23, Mafa, Krt222, Ky, Lamb1, Lhb, Lhx2, Lin9, Lnpk, Lonrf2, Lrp2bp, Lrrc10, Lrrc49, Lrrc8b, Lrrcc1, Lrrfip1, Lrrn2, Lsamp, Lum, Ly86, Man2b2, Map2, Mcm9, Mdga1, Me3,
Mindy2, Mreg, Mrpl48, Mrtfb, Muc5b, Mybph, Mylk4, Myo15b, Myoz3, Naa60, Ncor2, Ndel1, Nek5, Nes, Neu2, Nid1, Nlgn1, Nme5, Nol6, Nr1d2, Nrep, Nrip1, Nt5c1a, Ntf5, Ntn5,
Ntng2, Nudt4, Opa1, Ostn, Otoa, P2ry1, Padi2, Paqr9, Parm1, Pax7, Pcnx2, Pcolce, Pcyt1a, Pde4a, Pde7b, Pdxk, Pebp4, Per2, Per3, Pgm5, Phf24, Phkg1, Phtf2, Pitpnc1, Pola1,
Pomk, Postn, Ppargc1b, Ppfia4, Ppip5k1, Ppm1l, Prepl, Prex2, Prkaa2, Prkg1, Prokr1, Prrc2b, Prss23, Psd3, Ptprs, Rab3a, Rabl3, Rcsd1, Rell1, Rhoq, Ric3, Rilp, Rnf141, Rpa1, Rps6ka2,
Rps6kc1, Rtl6, Rufy2, Samhd1, Scn4b, Scn7a, Scrn3, Sdc2, Sdc3, Sec31b, Sema4d, Sesn3, Sf3a1, Sfrp1, Sfrp2, Sh3bgr, Shisal1, Slc25a12, Slc46a3, Slc7a8, Smarca4, Smoc2, Snap23, Snrk, Xdh,
Sorl1, Sparcl1, Ssc5d, St3gal6, Stk35, Ston2, Strbp, Stxbp4, Sugt1, Svep1, Sycp2l, Synm, Synpo2, Tango6, Tbc1d1, Tceal5, Tceal7, Tcfl5, Tead3, Tecpr2, Thy1, Tle3, Tle4, Tlr3, Tmcc2,
Tmem178b, Tmem184a, Tmem245, Tmem252, Tmprss4, Tppp3, Trak1, Trdmt1, Ttc24, Tub, Tubgcp2, Ube2n, Usp2, Vcam1, Vps13a, Vwa7, Wasf3, Wdr35, Wee1, Wipf3, Xirp2, XNDC1N, Zfp503, Zfp641, Zfp879,
ZNF23, ZNF791

Down-regulated or lower (428):
Rab11fip3, Rcbtb1, Sun2, Rnf146, Sbf1, Mpg, Smurf2, Slc25a36, Snx6, Mtr, Ppp6r3, Klhl21, Dstn, Map4k4, Ptpn21, Myl6, Stk24, Odc1, Neto2, Eif4a1, Zwint, Ankrd44, Eif4g2, Rsrp1, Cpeb2,
Ptpn11, Tmem140, Pgd, Npnt, Nek7, Pdxp, Wls, Bmpr1b, Trim63, Heatr1, Trp53, Ttll7, Trim54, Tango2, Slc16a10, Stt3b, Spryd7, Dusp2, Wipi2, Slc50a1, C2cd2, Kctd20, Ppp1r27, Aff4, Rpl30,
Tmem134, Ctdsp2, Ints3, Actl6a, Rnf126, Slco3a1, Igdcc3, Dnai1, Atp6v1h, Vps72, Exosc3, Tmem127, Pnpla8, Eif4ebp2, Heca, Metap2, Zbed4, Ptprf, Ppp4r2, Plch2, Rgcc, Tagln, Utp11, Bpnt1, Ogfr,
Tmem132b, Eda, Slc40a1, Rhbdd3, Btg1, Ccnk, Slc2a3, Inmt, Dcaf5, Rnf6, Naa25, Ascc1, Kcnf1, Bmi1, Pip4p1, Bad, Serinc3, Mak16, Psenen, Crb3, Pla2g7, Grk5, Sh3bp5, Cdkal1, Capg,
Cdipt, Slc38a2, Gdpd5, Gsn, Ogt, Lrg1, Ube2s, Ccn1, Ip6k1, Pamr1, Mtmr1, Eya1, Bhlhe40, Ric1, Tmem50a, Sumf2, Slc35g1, Slc31a2, Nckap1, Shc2, Mtnr1b, Nsun2, Ndrg3, Adcy9, Hsd17b7,
Cytl1, Reps1, Zfand3, Tmem38b, Phf7, Pef1, Selenow, Tnpo2, Plcd3, Pde4b, Atf1, Triobp, Hbp1, Rps15, Inca1, Snph, Pkn2, Fancd2os, Borcs5, Tead4, Herc3, Slc35f5, Rabgef1, Fam110b, Otub1,
Slx4, Msl1, Sbds, Pim1, Ext2, Rictor, Doc2b, Zfp637, Ficd, Rps10, Cldnd1, Insig1, Npepl1, Pfkfb3, Epg5, Snrpn, Fibin, Ociad1, Slc38a4, Mrpl50, Nampt, Greb1, Hp, Maff, Akt2,
Mrln, Acsl4, Lcn2, Galr2, Tppp, BOLA2B, Eci2, Nt5c3, Trmt1, Oxsm, Tmem100, Ly6g6d, Fam8a1, Asb10, Nr1d1, Pim3, Stard7, Mlf1, Mstn, Smtnl2, Psmd8, Fbxo34, Cdk19, Cdr2, Fgd4,
Myo18a, Ptgds, Cd164, Itprid2, Adipor1, Camk2n1, Rhbdf1, Psma5, Axin1, Zbtb12, Prkacb, Xpo7, Trarg1, Sar1a, Hoga1, Flcn, Mospd1, Tpx2, Csnk1d, Auts2, Usf1, Ptpn4, Mtss2, Nup93, Spns2,
Mars1, Musk, Hook1, Usp21, Atg13, Zhx2, Kif5b, Arhgap20, Tmem123, Vldlr, Anxa7, Stab2, Vps54, Ctps2, Aox1, Smarcd3, Wwtr1, Abhd4, Nbl1, Lrrc59, Phc1, Ier3, Rplp1, Etf1, Mgat4b,
Aacs, Tmco6, Gbe1, Sub1, Ubac2, Slc8b1, Tbc1d20, Cept1, Fam220a, Gtf2ird2, Slc10a3, Ppp1r15a, Rpl18a, Atp1a1, Trim28, Slc15a4, Xk, Ubap1, Actn3, Snrpa1, Amigo1, Tekt1, Rab3b, Rpl23a, Tmem63a,
Pde7a, Zfp639, Atmin, Ago2, Snta1, Vamp5, Prkcd, Ube2g2, Ccdc158, Pcnx1, Hip1r, Nsmaf, Usp38, Kdm3a, Cdkn1a, Mtmr3, Asb2, Ccdc6, Apoh, Mras, Mafk, E2f3, Ncoa1, Mindy3, Ltbr,
Radx, Galnt15, Rhobtb3, Tgfbr1, Atp2c1, Anapc16, Rpl29, Kank1, Anxa3, Porcn, Cry1, Xtbd1, Piezo1, Gnmt, Rps27a, Pmm1, Zdhhc12, Actr3b, Ca9, Emc3, Lmo2, Adamtsl2, Tnfaip8, Cab39l, Snx5,
Prmt8, Thap11, Napb, Ddi2, Tm9sf2, Dicer1, Msrb1, Syne1, Tsc22d1, Xpot, Nkx3-1, Gnl3, Nup50, Dda1, Ube2h, Raly, Slc12a2, Rasal1, Wbp1l, Pabir1, Celf1, Clock, Ddx18, Akirin2, Npc1,
Dab2ip, Ppp2cb, Apod, Samd10, Cyp19a1, Eif4ebp1, Sgf29, E2f4, Pgbd5, Eps15, Heatr3, Slc30a2, Amotl1, Gramd4, Cdh15, Gramd2b, Dtna, Mad2l2, Twf2, Pgap3, Fam13c, Fbxw11, Phyhd1, Akt1, Bloc1s3,
Bmp2k, Akirin1, Tex26, Rnf13, Arhgap35, Krt36, Rpl17, Mdm2, Acvr2a, Oser1, Galm, Zfp346, Cebpg, Yap1, Smad4, Tmod4, Tshr, Fkbp5, Asb5, Mrpl54, Pigc, Aspscr1, Golm1, Ctsl, Ybx3,
Smoc1, Bnip3, Sumo3, Rps6ka6, Wdsub1, Nup210, Tfg, SIAH1, Dgki, Tmeff2, Htra1, Cacul1, Tgif1, Pex11b, Klhl8, Apbb3, Ctxn3, Copb1, Hsf1, Sdad1, Cnbd2, Sort1, Chd9, Ncdn, Sf3b3,
Limd1, Art3, Josd1
